Set: Up-regulated Genes In LPS, TAT, Or DAQ Activated Microglia PMID16384912
Species: Homo sapiens
Database: Enrichr library HDSigDB Human 2021
Study: PMID:16384912
Set type: gene signatures collected for Huntington's disease research
Resource: https://www.hdinhd.org/

Genes (94):
- ID3 (inhibitor of DNA binding 3)
- ACOD1 (aconitate decarboxylase 1)
- LAMC2 (laminin subunit gamma 2)
- ZBP1 (Z-DNA binding protein 1)
- PIM1 (Pim-1 proto-oncogene, serine/threonine kinase)
- PTPN14 (protein tyrosine phosphatase non-receptor type 14)
- ETS2 (ETS proto-oncogene 2, transcription factor)
- IRF7 (interferon regulatory factor 7)
- SERPINE1 (serpin family E member 1)
- RND3 (Rho family GTPase 3)
- NOS2 (nitric oxide synthase 2)
- PVR (PVR cell adhesion molecule)
- ICAM1 (intercellular adhesion molecule 1)
- PPP1R15A (protein phosphatase 1 regulatory subunit 15A)
- TRIB3 (tribbles pseudokinase 3)
- WDFY3 (WD repeat and FYVE domain containing 3)
- CXCL1 (C-X-C motif chemokine ligand 1)
- NUPR1 (nuclear protein 1, transcriptional regulator)
- SOAT1 (sterol O-acyltransferase 1)
- IL1A (interleukin 1 alpha)
- ISG20 (interferon stimulated exonuclease gene 20)
- CCL2 (C-C motif chemokine ligand 2)
- TREML4 (triggering receptor expressed on myeloid cells like 4)
- SDC4 (syndecan 4)
- SLC15A3 (solute carrier family 15 member 3)
- MMP13 (matrix metallopeptidase 13)
- CCL4L1 (C-C motif chemokine ligand 4 like 1)
- SLC11A2 (solute carrier family 11 member 2)
- IL36G (interleukin 36 gamma)
- DGAT2 (diacylglycerol O-acyltransferase 2)
- DCBLD2 (discoidin, CUB and LCCL domain containing 2)
- TRAF1 (TNF receptor associated factor 1)
- GADD45B (growth arrest and DNA damage inducible beta)
- RAB20 (RAB20, member RAS oncogene family)
- CXCL2 (C-X-C motif chemokine ligand 2)
- SRC (SRC proto-oncogene, non-receptor tyrosine kinase)
- RAB11FIP1 (RAB11 family interacting protein 1)
- CDKN1A (cyclin dependent kinase inhibitor 1A)
- CLDN12 (claudin 12)
- PLK2 (polo like kinase 2)
- DHX58 (DExH-box helicase 58)
- ESD (esterase D)
- NFKBIA (NFKB inhibitor alpha)
- GDF15 (growth differentiation factor 15)
- CCL4L2 (C-C motif chemokine ligand 4 like 2)
- IL1RN (interleukin 1 receptor antagonist)
- CD247 (CD247 molecule)
- GADD45A (growth arrest and DNA damage inducible alpha)
- CD40 (CD40 molecule)
- SLC7A11 (solute carrier family 7 member 11)
- CXCL10 (C-X-C motif chemokine ligand 10)
- CSF2 (colony stimulating factor 2)
- SRXN1 (sulfiredoxin 1)
- SLC22A4 (solute carrier family 22 member 4)
- PTGS2 (prostaglandin-endoperoxide synthase 2)
- IL1B (interleukin 1 beta)
- NFKBIZ (NFKB inhibitor zeta)
- SQSTM1 (sequestosome 1)
- PHLDA1 (pleckstrin homology like domain family A member 1)
- IER3 (immediate early response 3)
- CSF3 (colony stimulating factor 3)
- ZFAND5 (zinc finger AN1-type containing 5)
- PROCR (protein C receptor)
- CSRP3 (cysteine and glycine rich protein 3)
- RIPK2 (receptor interacting serine/threonine kinase 2)
- CCL4 (C-C motif chemokine ligand 4)
- IL6 (interleukin 6)
- MAFF (MAF bZIP transcription factor F)
- NLRP3 (NLR family pyrin domain containing 3)
- AMPD3 (adenosine monophosphate deaminase 3)
- AGRN (agrin)
- FZD5 (frizzled class receptor 5)
- PPARD (peroxisome proliferator activated receptor delta)
- SKIL (SKI like proto-oncogene)
- CRY1 (cryptochrome circadian regulator 1)
- DNMT3L (DNA methyltransferase 3 like)
- CA13 (carbonic anhydrase 13)
- RASGEF1B (RasGEF domain family member 1B)
- CCRL2 (C-C motif chemokine receptor like 2)
- TRIM13 (tripartite motif containing 13)
- CCL5 (C-C motif chemokine ligand 5)
- MMP12 (matrix metallopeptidase 12)
- SOCS3 (suppressor of cytokine signaling 3)
- CXCL3 (C-X-C motif chemokine ligand 3)
- STX11 (syntaxin 11)
- DUSP1 (dual specificity phosphatase 1)
- RELB (RELB proto-oncogene, NF-kB subunit)
- RHOU (ras homolog family member U)
- CSRNP1 (cysteine and serine rich nuclear protein 1)
- CCL8 (C-C motif chemokine ligand 8)
- TNFAIP3 (TNF alpha induced protein 3)
- NFKBIB (NFKB inhibitor beta)
- TNFRSF1B (TNF receptor superfamily member 1B)
- GCH1 (GTP cyclohydrolase 1)
